Organism: Homo sapiens
Source: CM4AI KOLF21J CRISPRi Gene Perturbation Atlas, Harmonizome

Up-regulated genes (188):
A3GALT2, AAMDC, ACTL10, ACYP1, ADIPOQ, ADIRF, AGAP2, AK7, ALOX5AP, AMTN, ANGPTL3, APLNR, ARHGAP36, ARR3, ASB11, ATP13A3, BAG4, BMPR1A, C10orf53, C7orf33, C8orf48, CARMIL3, CCDC148, CCDC93, CD1B,
CD244, CD28, CDKN2A, CFAP276, CFHR3, CGA, CHI3L1, CHRNA1, CIPC, CLEC3A, CLIC5, CNTN6, COL15A1, COQ4, COX7B2, CPB2, CPLX3, CPSF4L, CSNK2A3, CTSE, CXorf65, DCAF4, DCST1, DDC, DEFB106B,
DEFB124, DLK2, DSG3, DUSP8, ELANE, EMB, FAIM2, FAM151A, FAM187B, FAM47A, FCGR2B, FETUB, FIMP1, FPR3, FSCN2, FXR2, GABARAPL1, GFRA1, GJB1, GJB3, GLOD4, GLUD2, GOLGA6B, GOLGA7B, GPC6,
GPR65, GRM3, H2BW2, HHEX, HNF4A, HSD17B13, HSD3B2, HSFX4, IBA57, IGFL3, IL19, ITPKA, JAML, KCNA2, KCNAB2, KCNG2, KCNJ5, KLF1, KLF2, KRT86, LRRC3, LTBP2, MKLN1, MLKL, MORC1,
MS4A13, MT3, MUCL3, MYL3, MYOC, MYOCOS, NARS2, NOS1, NOTUM, NPFF, NRROS, NUTF2, NXPH2, OGA, OIT3, OR2A2, OR2AG1, OR2AJ1, OR2L2, PABPN1L, PCDHA4, PCDHA7, PCDHAC1, PCK1, PGA5,
PIWIL1, PNLDC1, PNMA5, POLR2L, PRDM7, PRM1, PSG6, PTGER4, RAB7B, RABIF, RAET1E, RFX6, RORC, S100A12, SAMD5, SBK2, SEPTIN12, SIDT1, SLC12A4, SLC22A2, SLC2A14, SLC4A1, SLC6A1, SLITRK6, SLX4IP,
SMIM40, SMIM5, SOX18, SPATA31G1, SPINK14, ST6GALNAC2, STAP1, STMND1, STX11, SULT2A1, TAP2, TAS2R10, TATDN1, TBC1D21, TBX1, TCAF2, TEX35, TFEC, TFIP11, TIGIT, TMEM158, TMEM176A, TMEM64, TMOD4, TMPRSS15,
TOPAZ1, TPTE, TRPC4AP, TRUB2, USH1G, VEZF1, VPS4A, VTCN1, WFDC1, XPO4, ZFHX3, ZNF155, ZNF232

Silenced gene: NUDT12
